PLCXD3
Homo sapiens, Harmonizome dataset LINCS L1000 CMAP CRISPR Knockout Consensus Signatures

phosphatidylinositol specific phospholipase C X domain containing 3 (NCBI Entrez Gene Database, 345557)

Link: https://ncbi.nlm.nih.gov/gene/345557
Set type: gene perturbation
Association: gene-gene associations by differential expression of gene A following perturbation of gene B
Measurement: gene expression by L1000 assay

Increased expression (250):
CXCL14, TLCD3A, S100A10, IFI44L, HOPX, OXA1L, STK10, CADM1, COL11A1, IMPA2, POSTN, S100A14, XIC, LMO3, CALML5, SPINK5, MFAP5, ASPN, RAB4A, CD200, RAB25, RPL10, GSTA4, UQCRC2, CYB5A,
FGF13, TOX3, NRN1, TSPAN13, PLK1, SPINK2, UGT2B17, SPRR1B, CEACAM6, BEX1, CRIP1, TIMP3, RNF128, UVRAG, EMP2, CLEC2B, DSG1, RADX, GDI2, TYRP1, DIAPH2, SKIC8, P2RY14, CXADR, ACKR3,
FCGBP, KCNN2, CLCA1, OCRL, RHOA, KHDRBS3, APEX1, TMEM47, BCL11A, NOTCH3, ALDH5A1, RNF130, MREG, TCIM, HPRT1, PTPRZ1, L1TD1, MEF2C, STK26, PAK1, METTL3, SRSF7, CST6, USP18, AP1S2,
KRT1, CD36, SFTPB, TRAPPC3, XPO7, DAD1, OAS1, ARHGEF6, TENT5A, SLC1A1, LRRC15, PLN, RPL36AL, IDH3A, CD164, SRSF1, RAB38, MGST3, PSIP1, MYO1B, CALD1, S100A7, SPINK4, COMP, PTTG1,
ASPH, RCAN1, DLAT, PFKP, EDNRB, PIGP, HILPDA, SLC25A6, KRT16, CORO1C, E2F2, DCK, MX1, EGLN3, SH3BP4, SLC4A4, SFTPA2, LTA4H, GLRX5, ATP5F1B, LTB, PLVAP, DDIT3, HIGD2A, RCHY1,
ARL1, MX2, TMEM135, IFIT1, HPGD, ME2, SNAPC3, AUTS2, AMDHD2, METTL17, UNC13B, NETO2, MTMR9, SLC25A46, ATP2B4, DNAJA3, NEDD9, MARCHF3, PSMD10, PLS3, HAUS4, SELL, ENSA, PIK3CD, COMMD10,
CDH1, C1QTNF3, OAS2, S100B, GCH1, MRS2, ASXL2, ZG16, NEBL, DIPK1A, SERPINF1, GRB7, ANG, CTSK, EFHD1, ESRP1, TNC, DAZAP2, ZC3HAV1, SCAMP1, ADA, TNFAIP6, RCN2, THAP11, APLP2,
NSA2, MRPS33, LORICRIN, HNRNPAB, CPVL, KCNS3, FGFR1, CGRRF1, CRYBG1, PRMT2, IL11RA, FAM117A, DGLUCY, GNAO1, ADAM28, AACS, CCNC, SPRR2B, RPS5, TXNDC9, ISG15, PI4KA, GCG, COG7, NARS2,
PJA2, SOX11, CA9, CHRDL1, CAVIN3, OLFML2B, FXYD3, ST6GALNAC2, TCTA, CYP26B1, SERPINB4, SI, TMX1, ATP5F1C, FABP7, NFYA, GRB10, GPC4, ARHGAP44, TTC1, CMPK1, COX7A2L, GDE1, DMAC2L, ZNF24,
CTSC, LY6D, FOXN3, WASHC3, CRYAB, IGBP1, LONP2, SLC25A5, SPIB, PRMT5, SPRR1A, USO1, SUGCT, TOR1A, PLAAT3, F2RL1, ACAA2, SMCO4, LILRA4, PANK3, IFI27, ZFYVE21, HSD17B4, RAB1A, GMPR2

Decreased expression (250):
BASP1, LTF, S100A12, LCN2, CYP1B1, DLK1, CASP10, PCNA, SERPINE2, NR2F1, RB1, KLK11, IGFBP2, SRGN, CPM, NIBAN1, CFB, MDK, CLU, DEFA4, RCBTB2, KRT23, LGALS1, NEFH, ZBTB18,
S100A9, RRBP1, CYBB, TIMP1, OLFM4, SNCA, TFPI2, BPI, ANXA3, S100A8, BCL2L1, CD38, H2AC6, GMPR, QSOX1, G0S2, HLA-DQA1, KRT18, FTH1, MMP7, NBL1, CTSS, TGM2, PLBD1, CEACAM8,
MEIS2, H1-2, TACSTD2, SLCO1B3, AMIGO2, HBD, TUBA4A, SLPI, PCDH9, VTCN1, ALCAM, CYP51A1, ZNF423, GATA2, TMEM158, C5AR1, H2BC5, BLTP2, METRN, EIF5A, ALOX5, GABRP, MGLL, PFKFB3, FPR1,
ITGAM, KLK10, ACTN1, FAM171A1, CD9, SAMSN1, IGFBP1, TRIM16, S100P, TOR4A, ARID4A, ALDH1A2, PDE4A, PLXNB2, MSMB, PPBP, BIN1, RTN2, SPRY2, PSTPIP2, CSRP1, DPEP1, ANPEP, CDKN1C, TGFA,
POU2AF1, NKX3-1, DDAH1, PFKM, WWC1, KANK2, UBE2M, P2RX5, GREB1, NCF2, SLC39A8, ADAM9, CNTN1, HMOX1, TARP, AQP9, TYMS, NT5E, PTP4A1, EPS8L2, ARHGAP29, IFRD1, COLEC11, FLNC, C7,
LIMCH1, EHF, ZFP36L1, NACC2, H2BC12, CRISP3, FCN1, SLC22A4, MME, GNA11, ENO3, LST1, CKM, CYTIP, SFRP1, SGK1, NRIP3, PRPF4, NAV3, ENG, PTN, MZB1, ALOX5AP, DHCR24, P3H2,
CHD7, CTDSPL, MSLN, WT1, JUP, CAMP, YTHDF1, PRKCI, CLIC5, OXTR, AHSP, TRIB2, COL4A5, IFITM1, IGFBP6, DNAJC6, TBC1D9, MET, FRMD4B, PLK2, FBN2, RND3, JCHAIN, WLS, PITX3,
NELL2, NBPF10, ACP2, LYN, PRG2, IGF1, EMP3, TRIP6, IER5, CLGN, CNP, CFH, SNAI2, PLD3, AIF1, PLAT, PDGFRA, PAEP, WFS1, ARG1, TSPAN4, ACP3, MCOLN1, AGRN, LGALS3,
PENK, AMOTL2, ARHGDIB, FUT8, TGFB1, AOX1, LOXL1, AMPD3, TALDO1, LYZ, COXFA4, UPK1B, HCLS1, TGFB1I1, RGS4, FOLR1, DRAP1, POLDIP2, PLIN3, RELN, MNAT1, CAMSAP2, IGF2BP3, S100A11, KLK6,
TCIRG1, ATP1A2, MS4A3, FPGS, COCH, ADM, NID2, MSL2, IL7R, PTPRD, SLC14A1, ALDH3A1, PDZD8, GALC, PLTP, ITPRID2, MUC1, CYP4F3, IL1R1, HSD11B1, GLRX2, BICC1, MFAP3L, MYRF, ELF3
